Set: GSE193258,GSE193259 5 V 3 OSIMERTINIB HUMAN
Species: Homo sapiens
Database: Enrichr library RummaGEO DrugPerturbations 2025
Study: GSE193258, GSE193259
Set type: genes differentially expressed after treatment with a drug or compound
Resource: https://rummageo.com/

Up-regulated or higher (1135):
ANXA4, SPATA6, SEL1L, CYP19A1, GNG12, PTAR1, ANTXR2, KIDINS220, APPL2, RAB2B, USP9X, RRM2B, SSBP3, SOS1, TSPAN8, ZNF286A, AKAP10, MPP7, IL31RA, ATF7IP2, RCOR3, AK4, GLI3, IMPA1, CTSA,
BLZF1, FIGNL2, IRF8, GALC, RTL5, PAWR, KIF12, RASSF2, TTLL2, IGDCC4, NCOR1, LYST, ITGB1, MAP2K4, QTMAN, SERINC3, SYNE1, PARD6G, MYLK, DSCAML1, PCDHGB7, HECTD3, UNC13B, DOCK7, MCAM,
BCAT1, MSI1, NCOA2, C2orf92, RNF41, ANKRD1, DICER1, NTAQ1, PCSK1N, ARRDC3, DVL2, RNF138, ZDHHC17, ZNF678, SMIM10, CBY3, FERMT2, TTYH3, TRNP1, ZNF844, STK32B, RHOBTB1, ZNF441, PRDM9, RNF38,
AREG, ADAP2, UBAP1, SAMTOR, RPH3AL, OSTM1, CHMP5, C12orf75, KIF26A, MITF, SLC16A4, CPM, NFRKB, CAMSAP1, GDPD1, BMPR2, OTOGL, IGFBP7, BMP1, SYNJ1, LGSN, HEMK1, DUSP10, PCDHB1, MAPK1IP1L,
GRIK4, TIA1, ZBTB38, PIK3AP1, PRMT2, RIGI, PCDHA5, TENT5A, MOXD1, NBPF10, ADAMTS8, CERT1, RSAD2, TM4SF18, ZNF70, BEND7, AHR, ISG20, FNIP2, TMEM70, ADRA2C, NBEA, BMP8B, ALPL, MXRA7,
DACT1, PGRMC2, ILDR2, IGF2R, ART5, TSPAN31, TUB, KCNH7, DMRTA1, TOGARAM1, TCN2, TRPV1, TOX4, TMEM179, ATP10A, FAM117B, ZSWIM6, SORL1, TGFBR1, KDM4A, HEXD, BAMBI, CNST, TM2D1, EXOC4,
HECTD2, SMCR8, RAB29, BGN, MTR, TMEM44, ZKSCAN1, GSPT2, ZBTB4, STAT3, PCDHA13, KHDRBS3, TRAK2, EFCAB8, BBS9, B3GALT5, LGALS12, PRKACB, ATP6V1C1, UBE2H, USP25, WFDC10B, AKAP9, HPGD, ZNF84,
CHRNB2, STON1, PNMA2, CC2D2A, PTPRE, STX12, DDX60L, LURAP1L, MUC13, BPHL, PLCB1, ZFYVE16, STON2, SSBP2, DNASE1L1, DPY19L1, BICC1, GRB14, RPE65, SGSM2, CC2D1B, ZNF382, DGKH, SELENBP1, SYCE1L,
PCDHGA8, DNAJC16, SLC35D2, NBEAL1, LRRC3, CRTAC1, OS9, DNAJB5, TNFRSF6B, PON2, PCDHGA6, MAPRE2, PEAK3, ZNF442, RABEP1, TMOD2, SETX, SNTA1, ARFGEF1, HS1BP3, ZNF10, GFRA1, NALF1, SLC5A3, MARCKS,
ISG15, CIMAP1C, NPPC, RRAGA, TP53, SAT2, NAA30, GMFB, NCSTN, MYO1E, RASSF6, HLA-F, ARHGAP42, FZD5, SLC43A2, TAS2R31, CTC1, AMIGO2, PTPN21, SLC44A5, TPK1, UBR5, STX8, MRC2, PLCG1,
RALGDS, CYFIP2, FMO4, HSPA13, PTPN13, GASK1B, LY96, CPQ, B3GNT6, VOPP1, ZNF268, SEC23A, IFIT2, ZC4H2, AP4S1, NME5, DAPK1, BTN3A2, SNAPC3, PKIA, SCML2, SCN8A, CERS6, CAPN5, CD200R1,
EN1, NAGS, CDK4, APLF, TGFB2, DNAI4, TFPI, TIMD4, PIP5KL1, PIGL, PLPP1, FRMD5, MNMIP1, ACTR10, PRKG2, TAF9B, ZNF626, PNPLA7, KLHDC8B, CHD7, TLCD5, RASL11B, PIGN, SLC46A3, FAXC,
DNAAF9, GFOD1, GBP1, FAM177A1, NAV2, PABIR1, HNF4G, WASF3, COG5, GMNN, FAM124A, NKX2-1, TANGO6, ATL1, BCOR, BCAS3, KNDC1, PELI1, LNX1, SLC22A3, INTS6L, DYRK1B, RIOK3, SHFL, GCA,
PRKAA2, HOXC10, ADGRD1, BAZ1A, ANXA1, PPOX, RYBP, SULT1E1, TVP23C-CDRT4, EEF1A2, MBD5, MYOM2, RPL9, ZNF610, CFLAR, CASD1, ABCC6, SLC6A3, UPRT, TBX2, ZBTB10, VSTM2L, KATNAL1, AMTN, FNTA,
DMXL1, ATG2B, NBPF15, EBI3, RHOU, PLD5, TXNRD2, MOSPD1, MOCS3, ZBED3, MTMR9, DTX3L, RGS9BP, AKNA, GDF5, PRR5L, KDM3A, CFH, PEX6, PPM1K, BDNF, DYNLT3, PCDHA4, RPL7, ZZZ3,
ACVRL1, NR2E1, CNTROB, CHD3, AP1S2, ABCB1, TTC21B, RNF31, ZNF618, DSG2, MYO1B, ZNF433, PKN3, MMP24OS, BIRC7, PCDHGC5, PLEKHO1, STAT5A, RGPD8, ANKRD13C, MGLL, EFCAB7, JAK1, RNF212, ARID5B,
KITLG, PITPNM3, C19orf81, METTL27, MMP11, SERAC1, BASP1, AFF4, C1orf216, EVL, MAN2B1, C14orf119, COQ10A, CLIP2, DSC3, PAFAH1B1, AQP11, KDM6B, NOMO3, SERPINA4, CASP7, SV2A, DUSP3, PIP4K2A, AOAH,
EFNA2, ZNF585B, ZBED11, UBE2M, PGBD5, HSD17B4, CUX1, HMGN5, TXNDC16, NEB, CTSF, FNIP1, GABARAP, DNAL1, RBMS3, KIF21B, DRC3, LDB2, SLC16A7, CTHRC1, BDH2, ZBED8L, CYBA, RNF11, DIP2C,
ZNF528, ZNF736, ZNF665, MAP4K5, ZIK1, AKR1E2, H2BC9, ACIN1, SRD5A3, PRICKLE1, HLA-DRB1, MIER1, FOXO3B, GADD45G, CTNS, H2AC6, DDX60, BTN2A2, PROCR, WDR11, DTX3, TOPORS, SLFN5, FOXD3, STAU2,
DIRAS1, STARD5, ITGAV, RENBP, GADD45B, PALM, ZNF667, SOS2, DUSP22, ECHDC2, TULP4, DCTN2, TCEA3, ZNFX1, CD99L2, PHYKPL, FAM43B, GPSM3, FAN1, PPP4R3A, SLC6A12, PIN4, CDC73, LOXL2, GXYLT2,
ELP2, LIAT1, OLIG1, FIGN, KLHL28, PLEKHH2, RAB40B, CTPS2, FABP6, CYB5B, TCEANC2, BIRC2, DLGAP4, IGSF1, HHIPL2, GBP2, ACSM3, APBB2, PARP9, RFPL4A, SHOC1, CGNL1, CT83, BHMT2, ULBP1,
PARP12, GALT, RAB9B, TBCEL, PDK4, SNX2, GPR137C, DTNA, TTC3, FBXO17, PRKAB2, ACAD10, SETDB1, ISL2, ZSCAN1, SLC7A7, ARHGAP9, DMRTA2, GPBP1L1, ANKDD1B, PMFBP1, MERTK, EGFLAM, EPS15, CPNE7,
LMBR1L, ERO1B, RASL10A, SIDT2, AIDA, STXBP5, DNAJC22, HPSE, PDCD1, GUCY1B1, SHH, ANKS4B, GLS2, GLMP, PCDHA3, VPS11, CREB5, SYT1, ARHGAP5, AOX1, ZNF608, MAST2, SMG6, GPR132, CEMIP2,
GYG2, CHURC1, SH3PXD2B, DRD1, HTR3A, SEMA3E, COPS5, PHACTR4, GSX2, HS3ST3B1, SHOX2, CSPP1, TINAG, SERPINA6, SAMD9, NR5A2, TTC5, TWIST2, GLRB, ITGB3, OR2M3, TIE1, MIGA1, GRN, GZF1,
KLF7, LPCAT1, CLDN3, MZF1, TMEM176B, ZNF287, SYCP2, ZYG11B, TMEM245, CTSO, SMIM14, ERC2, HOXB9, ACADS, ZNF737, SRC, IFNAR1, NSMCE3, TRIM21, KIFAP3, CFAP251, CTNNA1, SACS, BEX4, ERAP1,
LGALS3, ABR, FLNC, HOMEZ, SLC22A17, IRF7, SGK3, ALPG, ZNF462, STXBP1, HECTD1, JCAD, ZNF124, H4C15, LNPEP, GPC2, GSKIP, SPMIP4, ADGRB1, ZFYVE26, PTPRB, AZIN1, PPP3CA, UCN, DSG1,
IFIT3, MXI1, PALS1, WDR81, ZNF532, CDH24, CD70, LGI2, AP1G2, DDO, SYNRG, GDPD5, USP54, ASXL1, STYX, TOP3B, ETS1, EGFR, BNC2, RBM7, SH3BGRL, TPGS2, SLFN12, ZNF670, GGT7,
ARHGAP18, NABP1, SRPX, SPANXN3, CD24, RASA4, GPNMB, LPP, SHC2, PRKD2, LGALS7B, EVC, EFCAB6, STAT4, ZNF141, MLLT3, ZNF44, LANCL2, DNAAF2, USH1C, VAMP2, TM6SF2, PSEN1, MIMS2, GPR155,
NEDD4, CTIF, TRPC5, ADAMTS2, MBD4, HOXA1, PRKRIP1, SEMA3A, ELOC, APAF1, IFIT5, CCN2, ALG6, VAT1, ECHDC3, HNF1B, STC2, SAMD4A, FN1, EFEMP1, VAMP3, SBSPON, ARHGAP44, MX2, UBE2W,
ZNF605, BBOF1, OLFML2A, IL10RB, ZNF680, OXA1L, ENPP2, ARHGEF10, ZNF471, CAV2, VGLL3, FNDC4, TDP1, ARSD, TSHZ2, PPP2R5B, TGFBI, SNAI2, MBIP, MMAA, CLIC4, ARHGEF26, VAMP5, APBB1, PARP14,
TRAM1, MPND, CX3CL1, XKR3, CDK6, UTRN, MMP12, F2RL3, UNC93A, SHLD1, PLD2, ALDH2, FLCN, FBXL20, CNNM1, TNRC6C, AP5M1, SGCB, DPYSL3, APOL1, SLC35F5, IFNAR2, TINF2, PMP22, ANKRD13A,
CFL2, KIF20B, PTPRG, XAGE1A, BTG3, SH3GLB1, POU4F1, ABRAXAS1, UBAP2, PJA2, LEPROT, ZFAT, PDCD4, CCDC159, TANC1, TMX1, NEK1, FOXN3, ZNF273, TERF1, ZBTB1, PPP1R14A, SMIM10L2B, CLASP1, RO60,
GPC6, RNF115, RIN2, GRIA4, TMT1B, NKX2-2, UBD, TMEM131L, DCBLD2, PUM1, TLDC2, PCDHB3, RHOQ, CXADR, SDC4, CNKSR3, CYRIB, PPP1R3B, KCTD14, KCTD12, DNAH5, ADTRP, ZFHX2, SEMA6C, B4GALNT3,
PCDHA8, EXOC1, CAMTA2, NYAP2, RPS4Y1, KCNH1, MYCL, PCDHA12, MAPK10, TRANK1, EHD2, STRN3, CCPG1, PDGFC, PCBP3, PIK3R5, UST, GRK3, OSBPL9, MAP10, LRRC4B, CAMKV, KLF13, FAM50A, ADAMTS6,
USP24, ATXN3, FOXL1, PPP1R13B, DLX6, OTUB2, SP9, UBA7, XCL1, NALF2, DYNC2H1, GSDME, EIF4E3, PCED1B, LANCL1, TMEM106B, EXOC5, DUSP8, POTEF, SLC25A29, GPR137B, RASGRF2, BRMS1L, TNKS, TMEM260,
STAT2, HABP2, PIK3IP1, AKAP6, ESYT1, PDE1C, SERF1A, GABRB3, EAPP, BTN3A3, FAT4, VWA5A, CCDC14, ZSCAN22, FAM171A1, SDCBP, NEXN, RAB18, PIP4K2C, MAST3, MYCBP2, RASSF9, MIDN, CPEB2, SLC6A11,
LRCH2, FBXO10, KBTBD12, BTG2, VPS35L, PMAIP1, NKX2-8, ZNF280A, ZBTB41, PRDM4, DOK4, STARD9, VCAN, ADAMTS13, AKAP5, RPGR, SYNPO, WTIP, DCAF12, ACD, PCDHB6, DUSP16, VCPIP1, ZNF18, BTBD19,
EFCAB14, ZNF793, WIPF2, ANO4, RTL3, GAA, GPSM1, BTBD6, MAP1LC3C, ZBTB5, SLC25A16, KBTBD11, NMI, SNTB1, CHIA, ARSJ, CLEC11A, TRPC1, MYBL1, MTURN, HEATR5A, TRIM23, ARHGEF7, PPP4R4, MYH10,
OPTN, FMNL2, NRK, VSIG1, SERPINB13, PHF20, TXNDC12, POU6F1, ALPK3, GSTT1, GLIS3, CITED2, MSI2, HS3ST3A1, KLHDC2, KLF6, RGPD2, TRIP11, TGFBR2, HERC6, USP30, PMP2, ST3GAL2, EFR3A, GALNT18,
HINFP, KCNG1, TMEM59L, KLHDC7A, RND3, ULK2, EIF4G3, RECK, AGTPBP1, ZPLD1, PRORP, FCGRT, DENND2A, TLL1, KLHL23, SMPD1, ATF7, NPNT, ENTREP2, BAZ2B, ISM2, ZAP70, ANKFY1, DHX58, OSGEPL1,
ALOX12, ZFAND1, GOLM1, AJUBA, GNAI1, VEGFC, ARL10, PPIP5K2, DZIP1, RAB3B, NXN, ACY3, STK32A, SLC41A2, GPR27, SYNJ2BP, ZNF557, SLC7A10, ST6GALNAC6, DIP2A, MIB1, STAT6, TFB1M, TAPBPL, HHAT,
TRIM55, ZMYM3, NOVA1, PROS1, EDIL3, KANSL1L, MID1IP1, SP140L, LIMD2, TSLP, IFIH1, WARS1, VIM, GCC2, BORCS6, C1GALT1, SAMD11, IGF2, NINL, MAGED4, RPL17-C18orf32, KRABD2, SRGAP2B, DENND5B, C5orf24,
CCNB1IP1, VASH2, HDGFL3, COL18A1, METTL3, TTC19, GNS, TP53I11, PIKFYVE, RFPL2, PRODH, ZBTB44, CLDN23, GATC, HYI, H2AC19, SLC4A5, CAMK2D, FAM120B, FOXF1, CATSPER2, IRF9, ZNF691, DDX24, APOL2,
HLA-DMB, ATG4C, SNX16, MMACHC, UGCG, HGSNAT, FRS2, GPCPD1, ZNF597, NRSN2, ATG14, DAZAP2, HFE, AGPAT4, IBSP, SPESP1, OGA, ZFP69B, C1D, TCF24, PCMTD2, POMT1, CHFR, CHIC1, ABL2,
PNRC1, ZFYVE1, GULP1, PLA2G4C, NRIP3, P3H1, ZC2HC1A, TIMP2, ACVR1, C21orf91, MAN2A1, RAB30, PLCB4, DNAJC12, TECPR1, VPS26B, DHX40, TRIO, HAPLN3, VASH1, ABCC9, PHETA2, NEK6, RBPMS, SEC61G,
NPHS1, F2R, COCH, VPS50, DPP4, TRIM10, RAB6B, GGT1, STAM2, RAB2A

Down-regulated or lower (182):
PPP2R2C, CDC6, GFUS, B3GNT3, EXOSC9, SLX1A, MADD, PLCXD1, PRMT1, NDUFAB1, AFG3L2, ANPEP, ERAP2, CPSF1, MOGS, TECR, LAMA4, RSL24D1, IGF2BP1, MRPL47, NDUFB9, GTPBP3, ST3GAL1, PRMT2IP, HMGA1,
DESI2, SNCA, COX6C, POLR3K, CBY1, TFG, LOXL1, SHARPIN, ILKAP, HNRNPUL2, DNAJB1, MYO19, HSPA14, SLC1A3, SCRIB, WDR90, SMARCD2, NUP50, PASD1, KIF22, DCAF13, NT5DC2, ZWINT, EHBP1L1, ATAD2,
COPZ1, COX7B, ANXA8L1, PPP4R3C, FBH1, STAP2, MACROH2A1, MAN1A2, DAXX, PIH1D1, MAF1, ZDHHC3, EPHB6, NAPRT, GGCT, GALNT17, PPP1R16A, AKAP8, FBXO27, DNAJC9, ACAP2, PSMC2, BDH1, POMT2, PDIA6,
RPP38, CCNE1, NCAM1, JOSD1, CCDC47, SH2D4A, TMEM184B, EIF5, SRGN, ARHGAP10, SLITRK1, NDUFS5, CENPN, HSF1, MRPS15, UBE2F, IL18R1, THAP12, NIT2, TWF2, TOMM22, ATP1A4, ANXA7, PPM1L, ACBD6,
ZNF592, EIF2B5, SERPINF2, FCF1, GHITM, POLR2D, HYDIN, AIFM2, HSP90AA1, NOL12, PSMD11, CSAG3, KDELR1, LYPD3, DNAJC21, KNOP1, SRMS, SLC45A3, SUV39H2, POLE, CUL3, PSMD2, SIM2, SACK1H, CNOT3,
GAS1, RHPN1, CNBP, TOMM6, P2RY2, ETFA, DDX39B, UGT1A4, MYO18A, MAGEA4, FBP1, C6orf15, SNU13, MCFD2, GMPPB, GDA, DEDD2, SLC20A1, ARHGEF1, PTPMT1, ADAMTS12, EEF1D, CHST11, ACTL6A, SORCS2,
GDI2, TSPAN14, MAGEA2, C8orf76, ATP5F1C, SVEP1, FBXL6, CSAG1, TCF20, PSMA4, CYB561, PSMC3, PFDN2, EXOSC7, SACK1A, GRK2, DHPS, SEC24C, UBE3C, SF1, PRPS2, ITPK1, API5, ABLIM3, LPCAT2,
AKR1C3, APIP, SLC25A5, NOVA2, MYEOV, NR2F1, PDIA4
